# AE-51-ZO26_1uM

Organism: Homo sapiens
Source: Harmonizome dataset NIBR DRUG-seq U2OS MoA Box Gene Expression Profiles
Set type: drug perturbation
Association: gene-drug perturbation associations by differential expression of gene following drug perturbation
Measurement: gene expression by RNA-seq

Dose=1uM, PF-06446846, pcsk9 translation inhbitor targeting RPL17, PCSK9 (Novartis, 86271238)

Increased expression (47):
- FAU (FAU ubiquitin like and ribosomal protein S30 fusion)
- CSNK2B (casein kinase 2 beta)
- MRPS21 (mitochondrial ribosomal protein S21)
- SSR4 (signal sequence receptor subunit 4)
- NME1 (NME/NM23 nucleoside diphosphate kinase 1)
- DDTL (D-dopachrome tautomerase like)
- PTGS2 (prostaglandin-endoperoxide synthase 2)
- UCHL1 (ubiquitin C-terminal hydrolase L1)
- UQCR11 (ubiquinol-cytochrome c reductase, complex III subunit XI)
- NDUFB11 (NADH:ubiquinone oxidoreductase subunit B11)
- RPL28 (ribosomal protein L28)
- LAMTOR2 (late endosomal/lysosomal adaptor, MAPK and MTOR activator 2)
- TMEM258 (transmembrane protein 258)
- NDUFB9 (NADH:ubiquinone oxidoreductase subunit B9)
- LGALS1 (galectin 1)
- RNF181 (ring finger protein 181)
- POLR2L (RNA polymerase II, I and III subunit L)
- S100A11 (S100 calcium binding protein A11)
- RPS15 (ribosomal protein S15)
- ELOB (elongin B)
- NDUFA11 (NADH:ubiquinone oxidoreductase subunit A11)
- TUBA1B (tubulin alpha 1b)
- FAM151B (family with sequence similarity 151 member B)
- UBA52 (ubiquitin A-52 residue ribosomal protein fusion product 1)
- RPL19 (ribosomal protein L19)
- PFDN5 (prefoldin subunit 5)
- GGT1 (gamma-glutamyltransferase 1)
- SNRPD2 (small nuclear ribonucleoprotein D2 polypeptide)
- C19orf33 (chromosome 19 open reading frame 33)
- COX7C (cytochrome c oxidase subunit 7C)
- PSMB7 (proteasome 20S subunit beta 7)
- CRYAB (crystallin alpha B)
- S100A9 (S100 calcium binding protein A9)
- GSTO1 (glutathione S-transferase omega 1)
- PSMB3 (proteasome 20S subunit beta 3)
- HPX (hemopexin)
- C12orf57 (chromosome 12 open reading frame 57)
- POLR2G (RNA polymerase II subunit G)
- RPS10 (ribosomal protein S10)
- UPP1 (uridine phosphorylase 1)
- NDUFS5 (NADH:ubiquinone oxidoreductase subunit S5)
- LSM7 (LSM7 homolog, U6 small nuclear RNA and mRNA degradation associated)
- NDUFB6 (NADH:ubiquinone oxidoreductase subunit B6)
- RPLP2 (ribosomal protein lateral stalk subunit P2)
- IFI27L2 (interferon alpha inducible protein 27 like 2)
- TIMCC (TIM double twin CX3C motif chaperone)
- COX5B (cytochrome c oxidase subunit 5B)

Decreased expression (48):
DHRS2, UBL4A, SERPINE1, DNM2, SFTPA2, LOXL2, GRN, KPNB1, ENDOD1, RPS6KA1, SPATA2, MAPRE2, CLSTN3, PPP2R1A, VCP, EPHA2, ACTN1, RNASEH2A, LRPAP1, TMEM39B, KLHL12, APOBEC3C, PKM, MTOR, RDX,
HLA-B, BCAP31, ARF1, GDI1, NKX3-1, SCAMP2, SIRPA, CLU, ABHD4, TLN1, GTPBP3, TAC4, EEF2, MUS81, SF3A1, NRGN, EZHIP, GPR39, COL4A1, HM13, PCBP1, FLNA, KPTN

Link: https://pubchem.ncbi.nlm.nih.gov/compound/86271238
